CPC005 HA1E 24H-e6 berbamine-10.0
Homo sapiens, Enrichr library LINCS L1000 Chem Pert

Set type: genes differentially expressed after treatment with a drug or compound
Resource: https://clue.io/

Up-regulated or higher (101):
ASB6, HTR5A, SPATA6, GPR12, EPRS1, DEXI, BATF, ATP6V0A1, ARHGAP28, CFAP45, EP300, ABI2, CHMP2B, CCDC144A, DGCR8, CDK2, B3GALT1, STK10, ATXN2L, CLCN7, ZXDC, NOTCH1, DYRK2, CRK, ACOX1,
DNAJC9, CR2, HUS1, CAPZA2, APOE, RRP1B, ANKRD12, DSTNP2, TBC1D1, CRBN, CA12, DSG2, ZWINT, C11orf58, SEPTIN6, CLPX, ZWILCH, ZNF814, MSH6, PCNX4, CD81, GHR, PTK2B, DNASE1L2, CIZ1,
DPT, CDK16, CAPN7, FGFR2, GTF2E2, TRIM2, ALDH1L1, CHRDL1, CBFA2T2, APOC4, ERG28, NAXD, DTL, DLGAP4, PLS1, AP1M2, ARIH1, GTPBP8, CDK4, EDA, DLGAP1, SMC1A, GNB5, CLTA, AVIL,
RPL39L, CREB1, APMAP, CRADD, BUB1, CRISP3, CPSF7, APOOL, PMAIP1, JPT2, ABL1, CACYBP, CACNA1D, TMEM50A, GMNN, BMP5, COL1A1, ZXDB, EP400, DGCR6L, LIMK2, CHRND, DNASE1L1, CLN3, MAPRE3,
TRIM13

Down-regulated or lower (48):
- CDH6 (cadherin 6)
- FAM53B (family with sequence similarity 53 member B)
- MAPK13 (mitogen-activated protein kinase 13)
- DEPDC5 (DEP domain containing 5, GATOR1 subcomplex subunit)
- BAP1 (BRCA1 associated deubiquitinase 1)
- GPX3 (glutathione peroxidase 3)
- KRT31 (keratin 31)
- PTPRC (protein tyrosine phosphatase receptor type C)
- LHCGR (luteinizing hormone/choriogonadotropin receptor)
- OR7C1 (olfactory receptor family 7 subfamily C member 1)
- NCR3 (natural cytotoxicity triggering receptor 3)
- ATP2A3 (ATPase sarcoplasmic/endoplasmic reticulum Ca2+ transporting 3)
- NOLC1 (nucleolar and coiled-body phosphoprotein 1)
- P2RY2 (purinergic receptor P2Y2)
- NRIP3 (nuclear receptor interacting protein 3)
- ISL1 (ISL LIM homeobox 1)
- ANKRA2 (ankyrin repeat family A member 2)
- XBP1 (X-box binding protein 1)
- CCNH (cyclin H)
- ITM2B (integral membrane protein 2B)
- DLEC1 (DLEC1 cilia and flagella associated protein)
- STAMBP (STAM binding protein)
- NRP1 (neuropilin 1)
- ACKR4 (atypical chemokine receptor 4)
- HAVCR1 (hepatitis A virus cellular receptor 1)
- NQO2 (N-ribosyldihydronicotinamide:quinone dehydrogenase 2)
- CD7 (CD7 molecule)
- CD164 (CD164 molecule)
- RETREG2 (reticulophagy regulator family member 2)
- HEMK1 (HemK methyltransferase 1, mitochondrial release factors N(5)-glutamine)
- DTNA (dystrobrevin alpha)
- KPNB1 (karyopherin subunit beta 1)
- TBC1D16 (TBC1 domain family member 16)
- ANGPT2 (angiopoietin 2)
- DHRS2 (dehydrogenase/reductase 2)
- RGS2 (regulator of G protein signaling 2)
- CLSTN1 (calsyntenin 1)
- ADAM3A (ADAM metallopeptidase domain 3A (pseudogene))
- ZNF862 (zinc finger protein 862)
- MAP2K2 (mitogen-activated protein kinase kinase 2)
- PRKCI (protein kinase C iota)
- PPP2R5D (protein phosphatase 2 regulatory subunit B'delta)
- TJAP1 (tight junction associated protein 1)
- NR3C1 (nuclear receptor subfamily 3 group C member 1)
- CTTN (cortactin)
- CCDC25 (coiled-coil domain containing 25)
- RIGI (RNA sensor RIG-I)
- TSKU (tsukushi, small leucine rich proteoglycan)
